# CPC006 HCC515 24H-valdecoxib-177.6

Organism: Homo sapiens
Source: Enrichr library LINCS L1000 Chem Pert
Set type: genes differentially expressed after treatment with a drug or compound
Resource: https://clue.io/

Up-regulated or higher (24):
- ARAP2 (ArfGAP with RhoGAP domain, ankyrin repeat and PH domain 2)
- ARHGAP35 (Rho GTPase activating protein 35)
- ASRGL1 (asparaginase and isoaspartyl peptidase 1)
- C2CD5 (C2 calcium dependent domain containing 5)
- CA4 (carbonic anhydrase 4)
- CBLL1 (Cbl proto-oncogene like 1)
- CCL25 (C-C motif chemokine ligand 25)
- CDH3 (cadherin 3)
- CDHR1 (cadherin related family member 1)
- CHD3 (chromodomain helicase DNA binding protein 3)
- DCAF10 (DDB1 and CUL4 associated factor 10)
- DSP (desmoplakin)
- EI24 (EI24 autophagy associated transmembrane protein)
- ELK4 (ETS transcription factor ELK4)
- ERLIN1 (ER lipid raft associated 1)
- FBXO11 (F-box protein 11)
- FGA (fibrinogen alpha chain)
- HDAC6 (histone deacetylase 6)
- HLA-DOA (major histocompatibility complex, class II, DO alpha)
- JUN (Jun proto-oncogene, AP-1 transcription factor subunit)
- MNAT1 (MNAT1 component of CDK activating kinase)
- NPRL3 (NPR3 like, GATOR1 complex subunit)
- PROS1 (protein S)
- TRIM13 (tripartite motif containing 13)

Down-regulated or lower (26):
ARL1, ATP8B4, CPOX, ADGRA2, DEGS1, BCL6, ANO10, APC2, KCNJ16, CYTH1, ANKRD12, AMD1, AICDA, CDKN2D, ALOX12, ADGRE3, STAT5B, EED, ZNF83, GPX7, DUSP3, FOLH1, PTPRC, AKT1, H2AC8,
CPNE6
